Organism: Homo sapiens
Source: Enrichr library LINCS L1000 Chem Pert
Set type: genes differentially expressed after treatment with a drug or compound
Resource: https://clue.io/

Up-regulated or higher (106):
- ACADL (acyl-CoA dehydrogenase long chain)
- ACKR4 (atypical chemokine receptor 4)
- ACTB (actin beta)
- AHCYL2 (adenosylhomocysteinase like 2)
- AK2 (adenylate kinase 2)
- AKAP9 (A-kinase anchoring protein 9)
- ALDOA (aldolase, fructose-bisphosphate A)
- ALMS1 (ALMS1 centrosome and basal body associated protein)
- AMPH (amphiphysin)
- ANKRA2 (ankyrin repeat family A member 2)
- ANXA11 (annexin A11)
- AP3S2 (adaptor related protein complex 3 subunit sigma 2)
- APLNR (apelin receptor)
- APLP1 (amyloid beta precursor like protein 1)
- APMAP (adipocyte plasma membrane associated protein)
- APOC1 (apolipoprotein C1)
- APOE (apolipoprotein E)
- ARHGEF18 (Rho/Rac guanine nucleotide exchange factor 18)
- ATN1 (atrophin 1)
- ATP5PF (ATP synthase peripheral stalk subunit F6)
- BABAM2 (BRISC and BRCA1 A complex member 2)
- BAP1 (BRCA1 associated deubiquitinase 1)
- BAX (BCL2 associated X, apoptosis regulator)
- BEX4 (brain expressed X-linked 4)
- BTF3P11 (basic transcription factor 3 pseudogene 11)
- CCDC144A (coiled-coil domain containing 144A)
- CCL18 (C-C motif chemokine ligand 18)
- CD2AP (CD2 associated protein)
- CD80 (CD80 molecule)
- CD8B (CD8 subunit beta)
- CDC5L (cell division cycle 5 like)
- CIB2 (calcium and integrin binding family member 2)
- CLEC1B (C-type lectin domain family 1 member B)
- CLN5 (CLN5 lysosomal BMP synthase)
- CNOT2 (CCR4-NOT transcription complex subunit 2)
- COL18A1 (collagen type XVIII alpha 1 chain)
- CTNNA1 (catenin alpha 1)
- CTRB2 (chymotrypsinogen B2)
- DAPK1 (death associated protein kinase 1)
- DCTN5 (dynactin subunit 5)
- DDB2 (damage specific DNA binding protein 2)
- DHRS12 (dehydrogenase/reductase 12)
- DHRS7 (dehydrogenase/reductase 7)
- DKK3 (dickkopf Wnt signaling pathway inhibitor 3)
- DNAH3 (dynein axonemal heavy chain 3)
- DPT (dermatopontin)
- DTNA (dystrobrevin alpha)
- DUSP1 (dual specificity phosphatase 1)
- EGFR (epidermal growth factor receptor)
- EMG1 (EMG1 N1-specific pseudouridine methyltransferase)
- EPS8 (EGFR pathway substrate 8, signaling adaptor)
- EPS8L1 (EPS8 signaling adaptor L1)
- EXOG (exo/endonuclease G)
- FBXO24 (F-box protein 24)
- FGF18 (fibroblast growth factor 18)
- GABBR1 (gamma-aminobutyric acid type B receptor subunit 1)
- GADD45A (growth arrest and DNA damage inducible alpha)
- GATA3 (GATA binding protein 3)
- GOLGA1 (golgin A1)
- GRK6 (G protein-coupled receptor kinase 6)
- GULP1 (GULP PTB domain containing engulfment adaptor 1)
- HADHA (hydroxyacyl-CoA dehydrogenase trifunctional multienzyme complex subunit alpha)
- HAVCR1 (hepatitis A virus cellular receptor 1)
- HERC6 (HECT and RLD domain containing E3 ubiquitin protein ligase family member 6)
- HIC2 (HIC ZBTB transcriptional repressor 2)
- HSPH1 (heat shock protein family H (Hsp110) member 1)
- IGFBP1 (insulin like growth factor binding protein 1)
- IGHM (immunoglobulin heavy constant mu)
- ISOC1 (isochorismatase domain containing 1)
- ITGA8 (integrin subunit alpha 8)
- ITGB3 (integrin subunit beta 3)
- KCNJ12 (potassium inwardly rectifying channel subfamily J member 12)
- KIF18B (kinesin family member 18B)
- LAMA3 (laminin subunit alpha 3)
- LILRA6 (leukocyte immunoglobulin like receptor A6)
- LOC220594
- MAGEB2 (MAGE family member B2)
- MAP3K4 (mitogen-activated protein kinase kinase kinase 4)
- MELK (maternal embryonic leucine zipper kinase)
- MIF (macrophage migration inhibitory factor)
- MKNK1 (MAPK interacting serine/threonine kinase 1)
- NPBWR2 (neuropeptides B and W receptor 2)
- NR2F6 (nuclear receptor subfamily 2 group F member 6)
- OGG1 (8-oxoguanine DNA glycosylase)
- PLPBP (pyridoxal phosphate binding protein)
- PLS1 (plastin 1)
- PMP22 (peripheral myelin protein 22)
- PMPCA (peptidase, mitochondrial processing subunit alpha)
- PNLIPRP2 (pancreatic lipase related protein 2 (gene/pseudogene))
- PPIG (peptidylprolyl isomerase G)
- PTPRC (protein tyrosine phosphatase receptor type C)
- PVALB (parvalbumin)
- PVR (PVR cell adhesion molecule)
- RARB (retinoic acid receptor beta)
- RETREG2 (reticulophagy regulator family member 2)
- SSBP2 (single stranded DNA binding protein 2)
- ST3GAL5 (ST3 beta-galactoside alpha-2,3-sialyltransferase 5)
- ST3GAL6 (ST3 beta-galactoside alpha-2,3-sialyltransferase 6)
- TAF7L (TATA-box binding protein associated factor 7 like)
- TERF2IP (TERF2 interacting protein)
- TGFBR2 (transforming growth factor beta receptor 2)
- ZNF329 (zinc finger protein 329)
- ZNF862 (zinc finger protein 862)
- ZNF93 (zinc finger protein 93)
- ZNHIT1 (zinc finger HIT-type containing 1)
- ZRSR2 (zinc finger CCCH-type, RNA binding motif and serine/arginine rich 2)

Down-regulated or lower (79):
AASDHPPT, ACTR2, ACVR1, ADCY2, ADH5, ADM, ADSL, AKAP13, APOC4, ARAP2, ARID4B, ARIH2, ASF1A, ASGR1, ASGR2, ASPN, BAHCC1, BGN, BHLHE40, BTG3, C1orf56, CAPN1, CAPZA2, CASP6, CCHCR1,
CCL5, CDC25B, CHD3, CNOT7, CYP2A7P1, DDX31, DIAPH1, DMAC2L, DNAI2, DPP3, DPY19L2P2, DRAP1, DSP, DUSP3, EHD2, EHMT1, EIF4A1, ELF5, ELK4, EVX1, FAIM, FBXO11, FOXI1, FTSJ1, GDI2,
GNPDA1, HFE, HLA-DMA, HUS1, IGFALS, IL4R, JMJD6, KBTBD2, KCNK15, LINC01565, LYRM1, MAGOHB, MAPKAPK2, MNAT1, MVB12B, NR1H2, NUS1P3, POLR3F, RAB11FIP2, RECK, RUVBL1, SH3BP5, SHB, TMCO1, TXNRD1,
ZNF783, ZNF79, ZNHIT2, ZNHIT6

Gene set: CPC006 OV7 6H-hdac6 inhibitor isox-10.0
